# Cell-essential genes in OCI-AML-2

Organism: Homo sapiens
Source: BioGRID ORCS
Library: Focused Ras Synthetic Lethal Human CRISPR Knockout Library (CRISPRn, knockout, Cas9)
Format: Pool, negative selection
Genes scored: 18663
Analysis: Log2 Fold Change (L2FC)
Hit criterion: Score.1 (CRISPR Score (CS)) < -1.0
Study: Wang T (2017), PMID 28162770

The Wang et al., 2017 library contains the Wang et al., 2015 library + a sub-library targeting 497 additional protein-coding genes

Hits (2382):
TRMT112, RPL36, RPL32, POLR2J3, GOLGA6L1, RRM2, BCL2, TXNL4A, RPL18, DNM2, RPS3A, RPL3, WASHC1, RPL15, IMP3, RPS19, RPL23A, RPP21, MBNL1, RRM1, ATP6V1A, RPL8, POLR2J, RUVBL2, ENO1,
PRIM2, DTYMK, DDX49, GMPPB, ATP2A2, DDX21, RPL13, CCT2, POLR2J2, CCT3, DBR1, ATP6V0C, NELFB, LRR1, HARS1, RPL9, ESPL1, RPL7A, WDR43, DYNC1H1, ATP1A1, RPL14, CENPM, QARS1, MAP2K1,
PSMG3, DHFR, SPAST, MYB, RCC1, EIF2S1, TAFAZZIN, POLR2L, RPL37, EEF2, RPS28, UMPS, RPS7, EIF4A3, CDCA8, RPS6, PRPF8, PRMT5, CDC45, PFAS, ERCC2, YARS2, IARS1, SARS1, NOP16,
GINS2, PTPMT1, RAD9A, RPS8, CEBPA, SNRPF, WDR75, ELL, MYC, VCP, INTS3, GAPDH, RPL4, XPO1, RPL10, EIF6, SMC3, AIRIM, RPL27A, DDX56, RPL23, ALG2, RACK1, ARL2, KPNB1,
PMF1, RABGGTA, SF3B3, RFC2, PSMA7, TSR2, MAK16, RPS9, PNKP, CPSF1, ALDOA, DHX33, PRIM1, RPLP0, FAM50A, IRF2BP2, CDC16, PRPF38B, SSU72, PCNA, EIF3D, NSMCE3, RPL38, TFRC, AP2S1,
DDX23, POLR1B, U2AF2, MAU2, POLR2C, XRCC3, HSPA5, MARS1, RAN, CTPS1, RPL30, CCNH, RPS16, TUBGCP2, RPL13A, ACO2, CCT6A, RFC3, RNGTT, GPN2, RPS15A, POLR2I, UTP20, KIF11, RPS4X,
CKAP5, NAA25, PPAT, SPC24, LAS1L, EFTUD2, SF3A1, PRMT1, TNPO1, OGDH, DDOST, CHORDC1, CDT1, ANKLE2, CAD, HSPE1, TELO2, SLC25A1, NUP85, MED16, MAP2K2, WDR1, PLK1, HSD17B10, VARS1,
NOP9, CYCS, TIMELESS, DHX15, RPS12, TOP1, PRPF31, STK11, EIF5, RPS27A, H2BC13, ACTR8, RAD51D, MED1, GART, NPIPA1, ZBTB11, ATIC, NPIPB5, SRSF1, DNAJC9, CHMP4B, EEF1A1, RPL6, CCND3,
E4F1, USP5, CDC20, RPS10, RPS13, SNRPD3, RPL37A, RPSA, H3C13, FKBPL, CCT5, PHF5A, PELP1, DKC1, TARS2, PSMB6, MRPL20, FIP1L1, PSMB4, NRDE2, SPI1, MARS2, CLP1, DPAGT1, SRSF2,
MVD, MTG2, CFAP298, EMG1, PRPF6, DNAJC11, PPCDC, RPL35A, NOC2L, NUDC, SS18L2, TTC27, DHODH, SMC1A, SUPV3L1, DOLK, POLE2, NARS1, NOP2, TBC1D3, TPI1, PES1, FBXW11, HEMK2, HDAC3,
IMPDH2, GEMIN5, CBFB, ANAPC2, NOB1, RPS14, HMGB1, AFG2B, GFPT1, RPS18, NUP160, RPL5, SEPSECS, DDX1, BUD23, POLA1, ATL2, TAF6, GET4, SUPT5H, RPL18A, YTHDC1, GRWD1, SF3A2, PSMC3,
INTS9, TBC1D3F, TUT1, MAPK1, SNU13, FARSA, EXOSC6, SMU1, PKM, ADSL, HSPA9, RBM14, RBM14-RBM4, MRPL57, CITED2, TARS1, LIG1, DHDDS, GPS1, KRI1, OSGEP, ZNG1C, ZNG1E, UTP23, PSMC4,
GFER, POLG2, RFC5, PHB2, RPS15, TKT, HAUS5, RPL24, ZNF574, SCO2, CDK9, CDK6, ATP6V0B, EXOSC4, YARS1, H2AC18, H2AC19, SEC13, UBE2M, GPN3, HUS1, MCL1, TIMM10, DDX27, DDX46,
TRMT61A, WDR77, RPL12, TYMS, CSE1L, PPP2R1A, DTL, FEN1, EXOSC7, MYH9, SNAPC5, RTEL1, RCC1L, CDIPT, DIS3, NPLOC4, NSMCE1, UFD1, DAXX, GTF2B, PSMB7, MCM7, TTI1, NOL9, ALAS1,
ATP5F1D, SF1, DNLZ, DCAF7, METTL16, RPL11, RPS25, ZPR1, SOD2, POLR3H, SARS2, RSL24D1, RUVBL1, NVL, POLE, MRPL21, POLR2B, DDX54, IRF8, CEBPZ, NUDT21, RPS11, NAA10, ULK3, CCNA2,
UBA1, POLR1C, CLSPN, AURKAIP1, COQ2, MED11, TUBB, FPGS, PRPF19, VPS25, UTP4, TBCC, YRDC, WDR18, WDR33, BUB3, SDHA, PET117, KAT7, TSEN54, NHP2, RPS29, RPS5, EIF3CL, SART1,
CHMP6, NCBP2, FNTB, DARS1, POLR2D, UROD, ATP6AP1, RPL34, DDX51, DOHH, DONSON, ATP6V1F, ADSS2, POP5, TAF3, MRPS16, PGK1, ABCF1, UHRF1, GCLC, TANGO6, TBCB, GAK, SKIC8, SON,
RPS2, CIAO1, RFT1, MED12, PWP2, NAT10, PTBP1, HAPSTR1, SCAF1, SRRT, DPH1, PUF60, RPL17, RBM8A, TERF2, EIF3C, SEC22B, POLR1A, PPP6C, NCAPD2, SAE1, SEPHS2, UTP6, EARS2, ECD,
PPP4C, CDC123, UQCRC2, USP39, KAT8, RCL1, SRSF7, SMARCB1, USP17L21, KAT6A, RAE1, MLXIP, CHERP, WDR74, MRPS6, NCAPH2, SPOUT1, COASY, MED24, PDCD2, RNASEH2A, AQR, UBA3, ATMIN, HSCB,
H3C15, H3C14, CYB5B, THAP11, ACIN1, ANAPC11, BIRC5, TICRR, VPS28, TSLIG1, NKAP, NDOR1, SCD, SF3B5, MBTPS2, SNRPD1, PPP2CA, EIF5B, RBM10, CCT4, MRPL4, NOP58, ATP6V1B2, SMG5, IPO13,
RPLP2, TSEN34, HAUS8, INTS5, POLA2, CFL1, CHAF1A, GNB1L, PPM1D, WDR3, H2AC14, RUNX2, WDR55, COPB2, PRKDC, TSC2, SNRPE, EEFSEC, GTF2H3, LSM2, LUC7L3, MCMBP, LIAS, RPTOR, DNAJA3,
SAP18, POLR2A, MED30, PRC1, FDXR, NUP43, TUFM, PGD, MRPL39, NRF1, RPL10A, MRPL34, CPSF2, DUT, NFS1, RPS23, RTF1, SEC61A1, PSMD14, TBC1D3C, LARS1, USO1, DGCR8, EXOSC8, NSMCE4A,
CDC27, PFN1, EIF3G, TOP2A, INO80, SHQ1, WDR24, FARS2, FARSB, RBX1, PI4KB, BUB1B, ARMC7, GTF3C1, TBC1D3G, RAD21, GOLGA6L4, COA5, MRPL28, PCBP1, GATB, MCM2, CIAO2B, DNAJC17, CCT7,
PRPF4, RNF113A, GADD45GIP1, MRPL9, UPF1, BYSL, RPS17, HGS, MRPL41, TUBG1, ZNHIT2, ISG20L2, RFC1, LIPT2, PIK3C3, MED19, CSTF1, DCTN2, RPS3, POLR1F, GLRX5, MRPL38, PELO, CTAGE8, PTPN7,
KARS1, TRNAU1AP, NDC80, PPIA, LTO1, PGS1, TMX2, RAF1, PSMA6, TTC1, UBE2I, CSNK2B, TAMM41, DNM1L, TWNK, WDR46, EIF4G1, PGAM1, SETD1B, CENPA, COPG1, PSMC5, RABGGTB, SRBD1, CARS2,
NDUFA13, RPS6KA1, SNRNP25, WAPL, MLX, RARS1, GSPT1, POLD2, HCFC1, PHB1, BANF1, RHOA, SAMM50, MEPCE, RBMX, CCT8, DCAF1, SDHB, H2BC3, TIMM22, MEN1, LSM4, TONSL, WARS1, NUBP1,
EIF2B1, MEF2C, NELFA, SOD1, SRCAP, SGF29, SCAP, PTMA, ELP6, GTPBP4, H2BC15, HSPA8, ANP32CP, COX15, DPH6, XAB2, PSMD3, BAP1, PSMD13, PSTK, EIF1AD, NUP133, MTPAP, PAK1IP1, UBL5,
NUP93, TRRAP, YY1, OSBP, CDC37, ATP6V1D, GRPEL1, ZMYND8, IGBP1, MRPS24, TRIAP1, MICALL2, NIPBL, COPE, SBNO1, SYVN1, TNPO3, PMVK, RRS1, THOC3, RPL35, EXOSC2, NUP205, TP53RK, HAUS1,
CNOT3, EIF5A, AHCYL1, VPS13D, NUDCD3, H3-3A, RAD51, TRAPPC4, PSMD6, ZEB2, JMJD6, AK6, MED25, CDS2, MAD2L2, ECT2, POLR3E, MCM4, ZMAT2, PHF12, PSMA1, MRPL43, ABCB7, PSMB3, 729574,
VMA22, CHMP2A, AURKB, HNRNPU, RAD51C, RPL31, MAD2L1BP, PFDN6, MMS19, CTAGE9, RPN1, ILF2, NSF, GFI1, PMPCB, HNRNPK, SNAPC3, RBM17, CHD4, MED22, NCAPH, COA7, CTCF, THOC2, PSMD11,
GEMIN4, HNRNPH1, MEX3C, TAF1, AARS1, ELAC2, MRPS25, OGA, MRPL33, NUBP2, DPH3, LARS2, TAF5, AAMP, MASTL, EIF3B, RPAP1, MRPL23, SETD1A, RPA1, MRPL18, POLR2F, PTPN23, GTF2H4, SNRNP200,
SPDYE5, HINFP, CCNL1, MSTO1, TPT1, BRF2, DCTN5, PARG, NCBP1, MDC1, RPL7, SNRPB, USP17L19, BUD31, SPRTN, TRAPPC8, NUP155, GOLGA8J, CDC73, COPA, HNRNPA2B1, NBPF10, MED21, COG4, MRPS34,
NAMPT, MRPL53, SMARCC1, ZWINT, PSMD4, SMC2, WDR4, H2BC18, NIP7, NUP188, NDUFAB1, PKMYT1, DNAAF10, NFYA, RNPS1, WDR12, YME1L1, EXOSC10, KDM8, URB2, ARID1A, CUL1, GINS3, SAMD1, PRPF39,
MRPS14, MPHOSPH10, CMTR1, NUTF2, MDN1, RMP64, CYC1, H2AC13, PREB, COQ4, USP37, GTF3A, ORC6, DPY30, MARCHF5, PISD, TRAPPC1, CNOT1, SNRNP70, ELOA3P, AHCY, LRPPRC, NBPF1, SETD2, RPL39L,
TEN1, DPF2, ERH, LONP1, NCAPG2, ZNG1F, GOLGA8R, KMT2B, SLC7A5, MRPS35, ZBTB17, ACLY, CSNK1A1, MAD2L1, MTHFD1, U2SURP, CTC1, GNL3L, PPIL2, EMC7, NOC4L, POLD1, TXNIP, RINT1, USP17L12,
EIF5AL1, FAM86B2, HNRNPL, PMF1-BGLAP, ATP6AP2, NUDT4, NOM1, CLPB, RPL26, CIAO3, VPS18, OIP5, TRNT1, NCAPG, ROMO1, METTL3, NPIPB6, ALDH18A1, COPB1, ANAPC5, NOPCHAP1, FBL, DNAJA2, TMEM258, DDX39B,
ATR, DDX20, IMP4, PPAN, PPAN-P2RY11, RRAGA, ATP6V0D1, PHLDB3, POLR3K, CDK1, PSMA2, ANAPC4, ARCN1, TIMM23, DDX47, DLD, BRPF1, POLR1H, PRORP, MCM5, WNK1, UQCRC1, GTF3C2, TBCA, DLST,
BCS1L, YAE1, MCM3, SYNCRIP, GTPBP6, CLNS1A, COX11, FAU, ATRIP, ZNF622, HAUS7, TBL3, EIF2S3, GABPB1, PSMA3, RAB5C, CLTC, SDAD1, ANKRD49, MCM6, PCYT1A, CARS1, IARS2, DDX41, GAR1,
GET1, DAP3, NLE1, RPL7L1, SPTLC2, DHX8, MED8, UBA52, UTP3, POP7, MAT2A, PRPF38A, DHX9, THOC7, ETF1, DDX55, TEX10, FTSJ3, RGPD5, RGPD6, BTAF1, CACNA1S, COPZ1, ABHD11, HMGCR,
GLE1, RPLP1, H2BC4, NME6, MAX, PMPCA, PPWD1, ALG1, CTR9, ERCC3, CDC23, BCCIP, POLR1G, SAP130, ZC3H4, SNAPC4, NAA15, POLR3C, DMAP1, ILF3, TBCD, TBC1D3B, NDUFAF7, CTU2, TRIM28,
GGA3, WDR70, RPS21, FANCD2, PPP1R10, SUZ12, RBM19, DHX38, TRAIP, MRPL44, HSD17B12, MFAP1, MFN2, NOTCH2NLA, RRP12, TRA2B, SNAPC1, ACBD3, MRPS22, NSUN4, MVK, LIG3, KMT5A, COX10, GEMIN8,
COPS6, SNRPD2, KAT5, KRR1, MRPS15, ORC3, H2BC21, MRPS23, DDB1, PAM16, TRMT5, DNMT1, DHX30, METTL14, MYBBP1A, RPL19, LAMTOR2, SRSF3, TRUB2, BCOR, PSMG2, TOE1, FAAP100, NUP98, UBTF,
GTF2H2C_2, EIF2B5, NUP62, BRIX1, MIPEP, SF3B4, DRAP1, SRP9, ELP5, INTS1, MICOS10, PRR12, ACTL6A, HEATR1, MED17, TTI2, TUBGCP5, POLG, MIMS1, GTF3C5, DAD1, GOLGA8O, MEAF6, MRPL42, CENPI,
IBA57, KIF23, TRAPPC5, RFC4, SENP6, TAF1C, H2AZ1, PGM3, RANGAP1, SSRP1, ATXN10, GPX4, CDK7, FAM86B1, GOSR2, GTF3C3, CEP192, CUL2, MDM2, SRF, SLC7A6OS, TIMM44, GOLGA8N, MRPS18B, PRELID1,
CHD1, DOT1L, NDUFB11, EHMT2, GEMIN2, WDR36, EIF3E, WDR25, CDK13, TBL1XR1, AATF, TFIP11, ELP3, DR1, ARHGAP45, WEE1, COX7C, ICE1, TSEN2, AFG3L2, SF3A3, CPSF3, NXF1, ATP5F1B, GOLGA6A,
MRPL45, EP300, H4C11, H4C12, KIAA1614, GSS, CLUH, MED14, SNRNP35, EIF2S2, FBXO41, MED13L, ZNG1B, DYRK1A, LIN52, PAGR1, PRCC, GNL3, MRPL16, SEPTIN7, POLR2G, NSL1, GCN1, SLC25A3, DPH5,
CLASRP, NELFCD, RPP38, NCAPD3, TNNT2, CFAP20, PHF23, VPS16, PRKRIP1, DEPDC5, ACSL4, PSMC2, TRIM52, ISCU, MRPL17, RPL27, ZNG1A, SFPQ, GUK1, TSFM, VMA12, SLC20A1, EIF2B4, LSM11, SPDYE6,
BRD9, DDX5, CDAN1, CHEK1, EIF3I, ZNF830, COX6B1, HTRA2, PSMB2, XRCC5, COG3, FOXD4L1, GFM1, TIMM29, PRELID3B, RARS2, SUPT6H, NEFM, DYNLL1, ASH2L, UTP25, NOL6, NUS1, POLR1E, RPE,
MRPL51, PPA2, RPUSD4, UPF2, VPS33A, ZMAT5, NDUFV1, GOLGA6L6, ISCA2, MED18, RNF103-CHMP3, NOP10, METTL1, CDC5L, SHMT2, TEDC1, CNOT2, POLR2H, SF3B2, ATP5F1A, SUPT16H, PNN, URB1, MRPL46, POT1,
WDR5, TEFM, TXN2, CCDC116, KIN, TUBA1B, PCF11, UXT, RBM39, KEAP1, EHMT1, GGTLC2, INTS10, ANKRD11, RNPC3, DDX28, CAPZB, NOL10, RNH1, TBC1D3H, DDI2, MRPS12, ALG14, NOL12, NPIPB3,
NAPA, DARS2, RBSN, DCPS, HIRA, RBM28, SMC4, SPATA31A7, SRGAP2B, SRGAP2C, NGRN, NPIPB9, PNO1, PSMD8, MTREX, XRCC2, NDUFA11, POLD3, RPL28, TACC3, MRPS18C, MYBL2, EEF1G, MTG1, SDHD,
ATP6V1G1, GINS4, RFK, GPKOW, PSMD7, RANBP3, ZBTB7A, ELP4, AURKA, PSMD1, ZNF335, CTAGE4, ALAD, INTS13, NGDN, ALYREF, FLCN, TRPM7, TSR1, EBNA1BP2, NDUFB10, NOL11, STEAP3, CPSF6, KTI12,
NPRL3, AFG2A, EFR3A, SMARCD2, MRPL55, PSMC1, TOPBP1, NOP56, WDR7, AP2M1, LSM3, GTF3C4, MRPS26, RRP1, HNRNPC, TOMM40, PAICS, POP4, VPS45, SLC4A7, ELOA3BP, SNIP1, GNL2, IPO11, LSM12,
COPS5, TAF13, WDR82, IREB2, REXO1L1P, PWP1, U2AF1, PYROXD1, TARDBP, TRMT2A, NSA2, HJURP, TPX2, POLR3A, SNRPA1, NPM1, NUP88, ACAD9, NEDD8, SMG1, TFPT, MDM4, UQCRH, SRPRA, CUL9,
DPP9, FDPS, RIOK2, SLC38A2, MOCS3, RPP40, COQ5, SPEN, DIMT1, H2BC9, EPRS1, RTCB, SYMPK, XPO5, DACH1, HARS2, LTV1, DSCC1, QRSL1, SHOX2, CCNT1, FANCI, CINP, GTF2F2, MED20,
RNASEK, SIN3A, ATP13A1, FLII, YJU2, SREBF1, NBPF12, SURF6, EXOC3, SLC35B1, DICER1, RAD51B, PEDS1, CCAR1, ANKRD17, MRPS27, SETDB1, NUCLEOLIN, SRSF10, ZBTB35, H2BC12, PSMG1, UBE2D3, BAZ2A, ERCC1,
RNF168, STARD7, CSTF3, GARS1, SNUPN, KDM2A, INTS15, ATP1B3, EXOSC1, PAFAH1B1, TRIM24, TAF1B, GTF2H2C, RPA2, GABPA, IPO7, PSMG4, XRN2, GON4L, PPFIA4, ATP5MF-PTCD1, CTDSPL2, PTCD1, NAA20, UTP15,
AGAP4, MED9, MRPL12, BRD1, DDX52, INAVA, IGF1R, RBBP6, MED7, INTS11, AFDN, PRMT7, COX4I1, HYOU1, MNT, COX17, AARS2, POLRMT, TRIR, CASP8AP2, COPS3, PSMC6, FIS1, LIPT1, EXOC2,
LSM6, PABPC1, VARS2, TRIP13, ADRM1, LENG8, EMC1, GMPS, HSPA14, BRCA1, XRCC6, BOP1, BAZ1B, DHPS, NBPF15, SAMD4B, DDX10, MATR3, FNTA, KIFC2, ZNHIT6, INCENP, OGT, TAF2, ZBED2,
RRP9, STAG2, CENPE, PAF1, MRPS10, GTF2H1, NDUFA1, TCP1, SEH1L, RBBP5, VPS11, AHSA1, SINHCAF, PCID2, AGAP7P, MED10, ING5, POLR2E, SMC5, ABT1, USPL1, CCDC86, EXTL1, MED23, OXSM,
USP7, RILPL1, SBDS, VPS72, MBD3L3, PTAR1, BPTF, COA6, LAD1, LSM7, MCAT, MRPL15, TMED10, TRMT6, RPRD1B, BRAP, VIRMA, SEC23B, GSE1, SNRPG, KDM1A, USP36, SUPT4H1, CARNMT1, SUGP1,
MRPL40, NAA30, COA3, IPO9, E2F3, ATXN1, HAUS3, NDUFAF3, CENATAC, TRAPPC11, RUNX1, CDIN1, KMT2A, DDX18, NBAS, THOC1, STN1, SAP30BP, NMT1, PI4KA, SLC25A26, CPSF4, FH, MRGBP, SLC41A1,
GEMIN6, KDM2B, RHOT2, UQCRFS1, ZC3H18, EED, MRPL47, RACGAP1, TFAM, EIF2AK4, LSG1, PPA1, RRN3, PTPA, RNF40, UGP2, WDR26, MRPL37, CRELD1, ERCC4, KRTAP10-6, RBBP8, SLC4A1, VMA21, H4C2,
TP53TG3, TP53TG3B, TP53TG3C, ZBTB7B, SOX4, VMP1, FXN, ISCA1, MRPL3, ATP2B1, 654348, RPS27L, FASTKD5, NUF2, GINS1, TAF7, CUL3, NAF1, WARS2, YEATS2, SMARCD1, H2AC20, PPIL1, SETSIP, PDCD11,
ATP6V1H, EIF2B3, NFKBIE, SEC16A, TOMM20, DCLRE1B, DHX37, GTF2F1, HMBS, IER5, VPS52, NUMA1, PRDM10, RNF4, TIMM13, ZFP36L2, SUDS3, ZCRB1, CCNF, FLYWCH1, MTERF4, SRRM2, CENPW, ISY1-RAB43, RIOK1,
FBXL19, VPS53, HUWE1, GLRX3, NDUFAF5, PSMD2, SDE2, UNC45A, COX20, IGFN1, NUP214, NUTM2B, TRMT10C, NDC1, ZRSR2, PABPN1, MRPL10, MRPS5, NELFE, SNRPC, ZGLP1, ARGLU1, NUFIP1, SNX33, CRCP,
NAA38, SACM1L, RABIF, PPIE, PSMD12, USP8, KANSL3, NBPF11, MTOR, AUP1, TIMCC, UTP11, PPP1R18, STX4, TOMM22, MRPS11, RPIA, RPS20, PGGT1B, YIPF3, GOLGA8K, HSD11B1L, NCOR2, PRAMEF6, DCTN3,
SNRNP27, RBM25, GTF2E1, TEF, RPN2, ATXN2L, CENPN, CHMP3, KBTBD11, RANBP1, SNRNP40, SPTLC1, CLK3, PARS2, CDH24, NR2C2AP, ERAL1, ESS2, GNPAT, MAD1L1, RBM22, TUBGCP6, VPS29, NAA50, SYS1,
UQCR10, SMC6, ST20, CHCHD3, SLC3A2, UBE2L3, PRG4, FER1L5, MCM3AP, AMBRA1, TAF6L, EIF4A1, MRPS18A, TAF15, ISY1, UQCC3, DPH2, AKIRIN2, ADAT3, CCDC59, MED26, EMSY, MRPL48, GTF2E2, MIS18BP1,
BRD2, UQCRHL, WTAP, NPIPA3, RAD17, SRRM1, ZNF322, LDB1, HAUS2, SRP19, WIPF1, SUPT20H, RPL29, SF3B1, IKZF1, ZFP36, CDC6, METAP2, GET3, ELP1, NAE1, NDUFA2, PRPF18, WBP11, UTP14A,
FTH1, DPH3P1, DPY19L2, SPATA31A5, XPO6, DCTN1, SPDL1, SS18, INTS2, RUBCN, RPP30, SCO1, THOC5, EXOC8, PSMA5, ANAPC10, DIDO1, HMGCS1, RTTN, NOP14, TADA1, OPA1, HIVEP3, MRPL13, PRPF3,
SLU7, CEP55, KATNB1, MICOS13, INTS4, YEATS4, ADAT2, BAGE, BAGE4, BAGE5, CACTIN, GOLGA6D, ELOC, DDX19A, UBAP1, CENPK, MRE11, MBTPS1, PAXBP1, SRP54, MRPS7, PABPN1L, BASP1, CMPK1, HTATSF1,
KANSL1, KLHDC8A, SCGB1C1, SP3, UBB, TBC1D17, CCDC27, KIF4A, ACTR5, GOLGA8H, H2BC7, LSM5, DUSP12, EIF3A, MYT1L, ANLN, MRPS2, ABCE1, PFDN2, H3C2, CFDP1, MED15, SPTSSA, TTYH1, SUCLG1,
GCSH, INTS8, FNBP4, KDSR, ZZZ3, TTF1, GIGYF2, PLEKHH1, CCDC12, MTCH2, KRTAP2-1, KRTAP2-2, PGBDF, CNNM3, KAT2A, LCN10, MTERF3, GPN1, KANSL2, NSMCE2, TAF8, EXOSC3, GOLGA6C, POLE3, POP1,
CACNA1A, TRIM33, UNC79, NBPF14, NPIPA7, NPIPA8, RBBP4, TINF2, LMO2, SIK3, TERF1, CCNK, SRP72, ZNHIT3, DDTL, IKBKB, H2BC6, HNRNPD, MTFMT, NMD3, CCNC, RNMT, USP1, ATP5MG, GTF2H2,
BRD4, UBE2O, EXOSC9, H4C14, H4C15, NONO, H2AC21, PDSS2, TSLIG3B, TTF2, NOL8, KLHDC3, THG1L, ATP6V0A2, PEDS1-UBE2V1, TUBB8, UBE2G2, CDC7, HYPK, PNISR, PPP4R2, AGPS, HROB, ELOB, RSL1D1,
MYLK3, SP1, TBCE, TCF3, COX5A, TDP2, ATP6V1E1, ATP5PO, JADE2, EIF2B2, SYF2, NDUFS2, RPA3, SMN1, SMN2, NDUFB7, ZNF486, DNTTIP2, EMC3, RUMY4, MTX2, SOX12, BRIP1, FDX2, OXA1L,
NCOR1, POLR3B, FGD5, CEP43, EIF3J, NDUFB6, PDCD7, COPS4, RXRB, TFB2M, FECH, HNRNPA3, ELOA3DP, ZNF217, ELOF1, FAM20A, PRUNE1, COP1, TFAP4, TOP3A, GATC, AGT, DSN1, IWS1, SPRR2B,
VASN, ARL17B, NDUFAF8, CHCHD1, ZNF705A, ARPC4, RUMY3, TAF10, ORC1, TNFAIP2, ZMIZ1, UBE2J2, SCYL1, ZC3H11A, UBE2R2, CTDP1, ZC3H7B, ARIH1, CDCA5, CHAF1B, COQ3, DCTN6, EMC6, H2BC14, PLEKHG2,
USP35, H2BC5, CABIN1, ASTN1, CHTF18, PSMB1, TERT, ORC4, ALG11, HAUS4, LILRA1, MROH6, TP53TG3D, DNAJC8, H2AC15, ASXL2, EXOSC5, DIAPH3, BLTP2, POLR3D, ZFYVE21, PSMA4, TUBGCP4, AMHR2, RNF187,
HSF1, SART3, RUMY2, FOXD4L4, R3HCC1, ACRBP, DYNC1I2, MCM9, PFKL, PRAMEF17, API5, PRKAR1A, RAI1, ZNF316, PPP1CB, CWC22, NYAP1, VWA7, PHF2, SPATA31A3, SMNDC1, SRP68, STIP1, GBF1, SPTB,
PABIR1, OTOF, ARFRP1, KRTAP10-12, TSC1, CUL7, MRPL24, ICE2, RPL22, SMARCA5, ELF3, FUS, MRTFA, NCKAP1L, RPAP2, CHTOP, CIAPIN1, GALE, MTO1, FAM153A, NDUFC2, C6orf132, NDUFS1, PPP1R15A, SYT8,
VRK1, APC2, C14orf93, UNC119B, GLP2R, PIK3C2B, PQBP1, SSBP1, CGB3, MEA1, SLC25A19, SNF8, FMNL2, MICU1, PIAS4, TRIM73, HDAC8, MALSU1, LINC03124, ETNK2, RARA, AXIN1, PLRG1, CEP164, CRLS1,
SPRR2A, BRMS1, CXXC1, EEF1B2, H2BC26, UBA2, HDGFL2, FANCM, XRCC1, ATXN7L1, FAM157A, CIP2A, MRPL11, NDUFA6, PDS5A, PEX7, SRSF6, CDC26, CWC15, RPL36AL, ATF4, MYOC, SRPRB, CPNE7, H3C11,
ZNF395, RMP24, ARID3A, CHD8, HMGB3, TRAPPC3, ZC3H3, TOMM70, DRGX, GLMN, MNAT1, MTHFD2, RAB6C, USP22, CAB39, FOXK2, APRT, COG1, CRNKL1, FOXF2, MRPL52, RPL17-C18orf32, SMG6, USP17L3, RPAIN,
RPF2, COQ7, IMMT, RILPL2, ATAD5, PBXIP1, RPS19BP1, TTK, PIH1D1, RAVER1, SRP14, GPHRB, DDT, SRGAP2D, MRPL32, NACAD, TUBD1, MED27, HOXA9, HSP90AB1, MAFG, PTCD3, VHL, FOXD4L3, ZFP64,
FDX1, GOLGA6B, NDUFB8, ENTREP3, LAIR1, SRPK1, MX1, DDX6, ELAVL1, MRPS21, PDE4DIP, VAPA, CASTOR2, ASCC2, CENPC, H2BC17, PEX5, LMOD1, TSPY1, UPK3BL1, ZNF492, CASC3, HASPIN, MOB4, TIMMDC1,
REN, SULT1A3, SULT1A4, ANKS1A, FANCE, TEAD2, TRIM49D2, CFAP410, PSAP, FAF2, CRACD, RAB40B, C1QBP, GOLIM4, LENG1, MRPL49, PLEC, SATB2, AAGAB, DENND4A, FBXO7, GNA11, PDCD6IP, CSRNP1, DRD5,
RUMY1, FANCG, TRIM74, DDIT3, FAM86C1P, MIOS, NOLC1, PPIAL4D, STAB1, ADAMTSL5, SKA3, CDH15, DIAPH2, STRIP1, TAF4, WIPF3, GGPS1, MATK, MT2A, UBE4B, MOGS, MYH7B, CHAMP1, CHMP7, TECR,
TNNT1, NRBP1, PRPF40B, GFM2, SEC63, KNL1, CCDC71L, HNRNPA1L2, MBD3L4, RHEB, CCNQ, MRPL58, ARHGEF35, CDK12, CTNNBL1, SUB1, CCDC185, CDYL, SNRNP48, DNAH10, HNRNPCL1, KRTAP4-8, MMS22L, CHMP1A, OGFR,
ARHGAP40, ATXN7L3, FAM120AOS, FLOT1, UNC13D, LCE1C, LRWD1, SLC38A7, NDUFC1, RSKR, CHRD, PIEZO2, AASDHPPT, SAFB, YBX1, AKAP1, COPS2, POLE4, PTP4A1, TMEM63B, TUBB3, IFITM3, RNASEH2B, IFT54, MIS18A,
RPP14, PRAMEF5, PNPT1, ZNF675, NARS2, GRSF1, MIS12, MRPL19, VRTN, CLEC11A, EPN1, MRPL2, PLEKHA4, NEDD1, SKIC2, HIP1, COG8, PSMF1, TADA3, TNFRSF6B, PPP2R3C, RANBP2, FANCA, DDX11, DDX24,
MMGT1, PHAX, ZCCHC3, AGAP6, ESF1, FMR1, GTF2A2, PRKAA1, RBM48, ADD1, BUB1, SECISBP2, TRIM49D1, CENPV, CERS2, RSPH1, ALG13, TIMM17A, WHRN, NDUFC2-KCTD14, NOP53, RTF2, STRADA, UBAP2L, GPR179,
ATP8B3, BICRA, H2AC11, REV3L, ZDHHC19, CTU1, RSPH4A, TAF12, CDC50A, BUD13, LCMT1, TFDP1, EIF1, HMGA1, NANOS1, EIF3L, RAD1, VPS8, HSPD1, C19orf53, HMGXB3, UBR4, ZC3H8, KRT78, PLK4,
TCERG1, EFCC1, MTIF2, PDSS1, PPP1R9B, CDK2, MPI, MYL12B, PRRC2C, UQCRB, UTP18, DENND2A, KLHL11, MAST3, UBAC2, CHMP5, GATAD2A, LMTK3, ACTR3, CAND1, CHMP4C, NUP107, PACC1, QRICH1, ZCCHC14,
EIF2D, ELP2, EXOC4, OSTC, CROCC, PPM1E, ZNF22

Cells: OCI-AML-2 (Acute Myeloid Leukemia Cell Line)
Setup: Timecourse, 14 Doublings
Phenotype: cell proliferation
